# clozapine-5589

Organism: Homo sapiens
Source: Harmonizome dataset CMAP Signatures of Differentially Expressed Genes for Small Molecules
Set type: small molecule perturbation
Association: gene-small molecule associations by differential expression of gene following small molecule perturbation
Measurement: gene expression by microarray

Increased expression (99):
- SCD (stearoyl-CoA desaturase)
- KANK1 (KN motif and ankyrin repeat domains 1)
- ING4 (inhibitor of growth family member 4)
- LRP12 (LDL receptor related protein 12)
- GREB1 (growth regulating estrogen receptor binding 1)
- PTPN11 (protein tyrosine phosphatase non-receptor type 11)
- MAPK10 (mitogen-activated protein kinase 10)
- NTM (neurotrimin)
- AGMAT (agmatinase (putative))
- MDM2 (MDM2 proto-oncogene)
- UTP18 (UTP18 small subunit processome component)
- KIF25-AS1 (KIF25 antisense RNA 1)
- TNFRSF25 (TNF receptor superfamily member 25)
- FBXL18 (F-box and leucine rich repeat protein 18)
- HUS1 (HUS1 checkpoint clamp component)
- ANKRD26 (ankyrin repeat domain 26)
- CLEC4E (C-type lectin domain family 4 member E)
- ADAM17 (ADAM metallopeptidase domain 17)
- ASIC4 (acid sensing ion channel subunit family member 4)
- MTSS2 (MTSS I-BAR domain containing 2)
- ART1 (ADP-ribosyltransferase 1)
- SLC17A7 (solute carrier family 17 member 7)
- B4GALT6 (beta-1,4-galactosyltransferase 6)
- KCTD17 (potassium channel tetramerization domain containing 17)
- DNAH7 (dynein axonemal heavy chain 7)
- HCN4 (hyperpolarization activated cyclic nucleotide gated potassium channel 4)
- COL4A2 (collagen type IV alpha 2 chain)
- MTHFR (methylenetetrahydrofolate reductase)
- SAYSD1 (SAYSVFN motif domain containing 1)
- CCDC6 (coiled-coil domain containing 6)
- SLC49A3 (solute carrier family 49 member 3)
- OR52A1 (olfactory receptor family 52 subfamily A member 1)
- ATP10B (ATPase phospholipid transporting 10B (putative))
- ADAM22 (ADAM metallopeptidase domain 22)
- FLJ11292
- RNF19B (ring finger protein 19B)
- UBOX5 (U-box domain containing 5)
- TBX3 (T-box transcription factor 3)
- CPEB3 (cytoplasmic polyadenylation element binding protein 3)
- ZDHHC17 (zDHHC palmitoyltransferase 17)
- YIF1B (Yip1 interacting factor homolog B, membrane trafficking protein)
- ARHGAP28 (Rho GTPase activating protein 28)
- CLGN (calmegin)
- TRBC1 (T cell receptor beta constant 1)
- ARID4B (AT-rich interaction domain 4B)
- RBFOX1 (RNA binding fox-1 homolog 1)
- PVR (PVR cell adhesion molecule)
- TBXA2R (thromboxane A2 receptor)
- THRB (thyroid hormone receptor beta)
- APC (APC regulator of Wnt signaling pathway)
- SRSF7 (serine and arginine rich splicing factor 7)
- PRAMEF11 (PRAME family member 11)
- LAMA4 (laminin subunit alpha 4)
- FH (fumarate hydratase)
- TMEM38B (transmembrane protein 38B)
- HERC4 (HECT and RLD domain containing E3 ubiquitin protein ligase 4)
- CA1 (carbonic anhydrase 1)
- DMXL2 (Dmx like 2)
- BMP8B (bone morphogenetic protein 8b)
- CEP295 (centrosomal protein 295)
- SCLY (selenocysteine lyase)
- ZFYVE9 (zinc finger FYVE-type containing 9)
- HDAC7 (histone deacetylase 7)
- MORN1 (MORN repeat containing 1)
- NOVA2 (NOVA alternative splicing regulator 2)
- AKAP8L (A-kinase anchoring protein 8 like)
- ZNF76 (zinc finger protein 76)
- TMEM158 (transmembrane protein 158)
- GLYR1 (glyoxylate reductase 1 homolog)
- UBE2B (ubiquitin conjugating enzyme E2 B)
- GNAS (GNAS complex locus)
- SPART (spartin)
- PGK1 (phosphoglycerate kinase 1)
- CCNG2 (cyclin G2)
- DBR1 (debranching RNA lariats 1)
- CLTC (clathrin heavy chain)
- PIK3CD (phosphatidylinositol-4,5-bisphosphate 3-kinase catalytic subunit delta)
- YY2 (YY2 transcription factor)
- POU2F2 (POU class 2 homeobox 2)
- KLHL22 (kelch like family member 22)
- APAF1 (apoptotic peptidase activating factor 1)
- HNRNPH1 (heterogeneous nuclear ribonucleoprotein H1)
- CD47 (CD47 molecule)
- FSTL1 (follistatin like 1)
- CCZ1 (CCZ1 vacuolar protein trafficking and biogenesis associated)
- PIGN (phosphatidylinositol glycan anchor biosynthesis class N)
- CEP43 (centrosomal protein 43)
- RORC (RAR related orphan receptor C)
- TUBGCP2 (tubulin gamma complex component 2)
- FBXO2 (F-box protein 2)
- ITGA3 (integrin subunit alpha 3)
- MYBPC3 (myosin binding protein C3)
- PMEL (premelanosome protein)
- SIRT5 (sirtuin 5)
- SH3GL3 (SH3 domain containing GRB2 like 3, endophilin A3)
- TRMT44 (tRNA methyltransferase 44 homolog)
- ATAT1 (alpha tubulin acetyltransferase 1)
- CYLD (CYLD lysine 63 deubiquitinase)
- UGT2B28 (UDP glucuronosyltransferase family 2 member B28)

Decreased expression (98):
ARMCX4, CD1A, PLSCR4, GLB1L, SGCE, POLM, NUDT18, PIGQ, QPCT, RFPL3, CD79B, CFAP69, MAB21L4, GNL1, RPL10L, WDR62, CD3D, ARPIN, DUSP13B, KIAA0319L, GRPR, ZNF16, SLIT2, IPO13, GPRIN2,
DLK2, SSTR4, RHBG, VPS9D1, EFNA3, WLS, ZNF551, ACSF2, ASPN, FAM120C, RAD54L2, GABRA2, PITPNM1, PDE8B, TMEM39B, TRPM4, TMEM212, HLA-DRB1, MYO1F, RIPK1, KCNN1, SMARCD3, AHNAK2, ZFHX2, BGLAP,
MALL, SLC2A11, C22orf46P, BMERB1, ABLIM3, PLEKHO2, SIPA1, ZNF639, RNASE2, KDM5C, FRMD1, FBXO31, GABRB2, ZNF204P, DNAJA4, FANCE, NFKBIL1, ABCA7, RNPEPL1, P2RY4, SCN1B, VIM, ADAMTS13, SLC9A1, FAM110B,
MMP2, SHARPIN, ATP10D, NACA2, NTF3, IL2, SNTA1, ADAMTSL3, WFDC2, LIME1, PRF1, STAG3L4, FGF6, HOXD11, GLI3, VEGFC, CCP110, IQCC, RIN1, HS3ST3A1, ZNF304, OVGP1, CA5BP1
